# MCF7 NINTEDANIB 10NM 24H

Organism: Homo sapiens
Source: Enrichr library Sciplex Drug Perturbation Signatures 2025
Set type: genes differentially expressed after treatment with a drug or compound
Resource: https://jaspar.elixir.no/

Up-regulated or higher (499):
AARS1 ABCC5 ABHD2 ABL2 ACAP2 ACIN1 ACO2 ADCY9 ADGRG1 ADISSP ADNP ADRM1 AEBP2 AFDN AKAP8 ANAPC5 ANKRD52 AP3B1 APOLD1 APP APPBP2 ARFGEF1 ARFGEF2 ARHGAP10 ARK2N
ARL15 ARL3 ARPC1B ARSG ASTN2 ATAD2B ATG2B ATL2 ATOSA ATP13A1 ATP2A3 ATP5MC2 ATP5MK ATRNL1 ATXN7 AVL9 AXIN1 BASP1 BAZ2B BCAR3 BCAS3 BCAS4 BCL2L1 BICD1 BMPR1B
BPTF BRAF BRF1 BSG BTBD1 CA12 CACNG4 CALM1 CALU CAMSAP2 CANT1 CBFA2T3 CBX1 CCDC125 CCDC146 CCDC83 CD151 CD24 CD99L2 CDKAL1 CDPF1 CELSR2 CEMIP2 CENPB CEP120
CERS2 CERS4 CERS6 CFAP44 CHCHD6 CHD6 CHD7 CHFR CHURC1-FNTB CLASP2 CLDN4 CLPTM1 CLTC CNKSR3 CNNM2 COMMD10 COX4I1 COX7C COXFA4 CREB1 CST3 CSTPP1 CTNND2 CTSD CTTN
CUEDC1 CUX1 CXXC5 CYBC1 CYTH1 DAD1 DCAF5 DCPH1 DDHD1 DDX50 DENND1A DHX8 DHX9 DLG1 DNAAF9 DNM2 DNMBP DOCK6 DPF2 DRAM1 DTNA DYM DYNC1H1 EDA EEF1B2
EEIG1 EEIG2 EHMT1 EIF4G1 EIF4G3 ELP2 EMB ENDOD1 EPN1 EPPK1 EPRS1 ERBB4 ERCC8 ERGIC1 ERO1A ESR1 EVI5 EVL FAF1 FAM107B FAM193A FARP1 FBXL18 FBXL4 FBXO46
FBXW11 FDPS FIGN FLNB FMN1 FOXM1 FOXRED2 FRMD5 FTSJ3 FUT8 FXYD3 FZR1 GAB2 GAN GCC2 GDE1 GIPC1 GLCCI1 GLCE GLG1 GMDS GNA12 GNGT1 GNL3L GNPTAB
GOLGA4 GOLM2 GORASP2 GPBP1L1 GPRC5A GPRC5C GPS1 GREB1 GREB1L GRIK5 GRINA GRN GTF3A H2AC6 HACD3 HAUS2 HDGF HECTD4 HERC4 HMOX2 HNRNPU HOOK3 HS3ST3A1 HS6ST1 HS6ST3
HSP90AB1 HUWE1 IBTK IDH3A IGFBP4 INVS ITGA2 ITPKC ITSN2 JARID2 JTB KAT6B KATNIP KAZN KCND3 KCNK6 KLHDC2 KNTC1 KRCC1 KRT18 L2HGDH LAMA4 LARGE1 LARP1 LGALS12
LLGL2 LMX1B LPCAT1 LPIN1 LPP LRP1B LRPPRC LTBP1 LUC7L LY6E MACF1 MACROD2 MAN2A1 MAN2C1 MANBA MAP3K1 MAP3K3 MAP4K3 MAPT MAST4 MBNL3 MCC MCL1 MCTP1 MED12
METTL2B MICU1 MLLT10 MLPH MMP16 MNX1 MPP2 MREG MRPL33 MSI2 MTHFR MTIF2 MTUS1 MUC5B MYO9A MYOF MZT2A NAA15 NAV1 NBEAL1 NCOA2 NCOA4 NCOA7 NECAB1 NEDD4L
NEMF NFAT5 NFATC3 NIN NR6A1 NRCAM NRDC NSD2 NT5DC3 NTMT1 NUP160 OAZ1 OPHN1 OS9 OSBP2 OSBPL10 OSBPL8 P4HB PABPC1 PARD6B PBRM1 PBX1 PCGF3 PCYT1A PDCD6IP
PDE7A PERP PHACTR2 PHC3 PHLPP1 PHTF2 PIGU PIK3C2A PIK3CA PLOD3 PLXNA1 PODXL POLR3B PPFIA1 PPIB PPL PPP1R13B PRKAR2A PRPSAP2 PRR14L PRXL2A PSEN1 PSMD14 PTBP1 PTK2
PTPN12 PTPRF PTPRG PTPRK PWWP2A QRSL1 R3HDM1 R3HDM2 RAB10 RAB2A RABEP1 RABGAP1 RAD23A RAD23B RALGAPA1 RALGPS2 RASEF RB1CC1 RBM15 RBM6 RBMX RBPMS RC3H1 RCL1 REEP5
RET RGS17 RGS3 RGS6 RICTOR RNF10 RNF103-CHMP3 RNF11 RNF121 RNF130 RNF216 RNF24 RNF43 ROBO1 RPL18 RPL23 RPL31 RPN1 RPS29 RRBP1 RUNDC1 SACK1B SBNO1 SCAMP1 SCAPER
SCARB1 SCFD1 SCUBE2 SEC63 SECISBP2 SENP5 SEPTIN6 SEZ6L2 SF1 SH3BP5 SIAH2 SIPA1L1 SLA2 SLC12A2 SLC16A6 SLC25A1 SLC25A25 SLC31A1 SLC35D4 SLC7A2 SLC9A8 SLIRP SMG7 SNX19 SNX29
SPAG9 SPIDR SPTSSB SREBF1 SREBF2 SRGAP1 SRGAP2 SRPK1 SRRM2 SSH2 SSNA1 ST7L STARD10 STARD13 STC1 STC2 STK38 STRBP STT3B STX16 STX17 SULF2 SUSD6 SYBU SYDE2
SYMPK TACC1 TAF7 TAOK3 TAPBP TASP1 TBC1D12 TBC1D5 TBCK TECPR2 TFAP2C TFF1 TGOLN2 TMCC1 TMED10 TMEM178B TMEM64 TNFRSF12A TOM1L1 TOM1L2 TP53 TPD52 TPD52L1 TRAPPC9 TRIM24
TRIM37 TSEN54 TSPAN15 TTC28 TTC3 TTI1 TUBB4B TUBD1 TUBGCP3 TUSC3 TYW1 UBAC1 UBE2B UBE2H UBN2 UBR4 UBR5 UGCG UGDH UIMC1 ULK4 UNK UQCC1 USP32 UST
VCP VPS13B VPS26C WASHC2A WDFY3 WDR1 WDR26 WDR45 WDR89 WWP1 YIPF6 YME1L1 YTHDF3 ZBTB41 ZBTB7A ZCCHC7 ZHX2 ZNF43 ZNF562 ZNF804B ZNF839 ZNRF1 ZRANB3 ZZZ3

Down-regulated or lower (500):
ACACA, ACTN4, ACTR2, ACYP2, ADD1, ADGRG6, ADGRV1, ADIPOR2, AGO3, AGR2, AHI1, AK1, AKAP13, ANK3, ANKRD12, ANP32B, ANXA2, AP2M1, APBB2, APLP2, AREG, ARID1B, ARID3A, ARID4A, ARID4B,
ASPM, ASXL2, ATAD2, ATF5, ATG10, ATG7, ATP11B, ATP11C, ATP1A4, ATP2A2, ATP5F1B, ATXN1, BCAS1, BCKDHB, BCOR, BDP1, BMP7, BMPR2, BRIP1, BRWD1, BTBD7, BUB1, BZW2, CACNA1C, CALM2,
CAPRIN1, CAPZA1, CAPZA2, CAPZB, CBFB, CBR4, CBX5, CCDC170, CCDC186, CCDC91, CCND1, CCSER1, CCT3, CD81, CDK13, CDK4, CDV3, CELF1, CELSR1, CENPE, CENPF, CENPP, CEP95, CFDP1, CHD4,
CHURC1, CLASP1, CNOT2, COA1, COL4A5, CORO1B, COX8A, CPA6, CPSF1, CPSF2, CRIP2, CSDE1, CSE1L, CSNK1A1, CTNNA3, CTTNBP2NL, CUTA, CYBA, CYFIP1, CYP1B1, CYRIB, DARS1, DCAF7, DCDC2, DCTN2,
DDX17, DDX42, DDX46, DGKH, DHDDS, DHX32, DHX57, DIAPH3, DLC1, DNAJB1, DNAJC1, DNAJC2, DNAJC22, DNAJC5, DOCK5, DOP1B, DROSHA, DSPP, ECPAS, EEA1, EHBP1, EIF1, EIF2AK2, EIF3A, EIF3B,
EIF4B, ELOVL6, ENAH, EPB41, EPC1, ERC2, ESRP1, ETFA, EXOC5, EZH2, FAM120B, FAM13B, FAM174B, FANCC, FANCM, FAXDC2, FBXL17, FBXL5, FBXO42, FN1, FNDC3A, FNIP2, FOXK1, FOXN3, G3BP1,
GAPDH, GATA3, GFRA1, GID8, GLYR1, GNA13, GNAQ, GNAS, GNPDA1, GON4L, GPATCH2, GPBP1, GPC6, GPD1L, GRHL2, GSK3B, GTF2I, GTF3C1, H1-10, H2AJ, HACD2, HADHA, HADHB, HAT1, HDAC8,
HEATR5B, HEATR6, HIVEP3, HLCS, HMGB1, HNRNPD, HSF1, HSP90AA1, HSPB1, IFI27, IFI6, IFITM3, IFNAR1, IGF1R, IGFBP5, IGSF1, IL10RB, ILF3, IMMP2L, INO80, INPP4B, INTS8, IPO7, IQGAP1, ISG20L2,
ITPR2, JAK1, JPT1, JPT2, KDM2A, KDM3B, KDM6A, KDM7A, KHDRBS1, KIAA1217, KIF2A, KLHL27, KMT2A, KPNA6, KRT19, LDHA, LDLR, LGALS3BP, LGR4, LIMS1, LITAF, LOC112694756, LRIF1, LRP6, LSM14A,
MACO1, MAGED2, MAGI3, MAGT1, MALRD1, MAP3K2, MAP3K20, MAP4, MAPKAP1, MAPKAPK2, MARCHF6, MCM7, MECP2, MED13L, MGMT, MINK1, MIS18BP1, MON2, MPHOSPH8, MPZL1, MRPS18A, MRTFB, MYBL1, MYH9, MYO5C,
NALF1, NCKAP5, NCOA3, NDUFA13, NEBL, NECTIN2, NF1, NFATC2, NFX1, NOL11, NOL4L, NOP58, NPM1, NR2F2, NRIP1, NSD3, NT5C3A, NUCKS1, NUMA1, NUMB, NUP54, OSBPL1A, OST4, OTUD7B, OXR1,
PACS1, PAFAH1B1, PAN3, PARD3, PARP14, PARP9, PAWR, PBX3, PCBP2, PCBP3, PCDH7, PCED1B, PCNX2, PCSK6, PDCD4, PDIA6, PDXK, PFN1, PHF14, PHIP, PKM, PKP4, PLPP3, PLXDC2, PLXNA4,
PMEPA1, PNISR, POLR1B, PPM1D, PPP1CA, PPP1R12A, PPP6R2, PRAG1, PRKCI, PRKRIP1, PRLR, PRMT3, PRPF40A, PRPF6, PRPF8, PRR11, PSMB7, PSMD12, PSMD6, PSMF1, PSPC1, PTCD3, PTPN2, PTPRJ, PUM1,
PXDN, PYGB, RAB11FIP3, RAB3GAP2, RAB6A, RAB7A, RAD21, RAD51B, RAI1, RALY, RANBP9, RBM39, RCOR1, RFX7, RNF13, RNF38, RPL12, RPL15, RPL30, RPL32, RPL35, RPL35A, RPL36, RPL36A, RPL37A,
RPL38, RPL4, RPL7L1, RPS19, RPS5, RPS6KB1, RPS6KC1, RPS7, RRP1B, RSF1, RSL1D1, RTF1, SAPCD2, SAR1A, SASH1, SCARB2, SDCCAG8, SEC11A, SEC22A, SELENOF, SENP6, SEPTIN7, SEPTIN9, SERBP1, SERINC5,
SERPINA2, SETX, SFMBT2, SH3BGRL, SHOC2, SHROOM2, SIDT1, SIL1, SKA2, SKIC3, SKIL, SKP1, SLC24A3, SLC35E3, SLC39A6, SLC4A7, SLC9A1, SLC9A2, SLTM, SMAD3, SMG1, SMG5, SMIM14, SMURF1, SMYD3,
SNX4, SNX9, SON, SPTLC2, SRP54, SRRM1, STARD7, STAT1, STAU1, STK24, SYAP1, TAC4, TAF1B, TATDN1, TAX1BP1, TBC1D16, TBL1X, TCF20, TCF7L2, TEAD1, TENM3, THADA, THSD4, TLE1, TLK1,
TMEM164, TMEM243, TMOD3, TMSB10, TNPO3, TOP1, TOP2B, TPGS1, TPI1, TPM1, TPM3, TPX2, TRA2A, TRA2B, TRAM1, TRAP1, TRIM56, TRIO, TRIP11, TRPS1, TSC22D1, TSEN2, TUBB, TYW1B, UACA,
UBB, UBC, UBE2D2, UBE2E1, UBE2E2, UBE2K, UBE2Z, UBE4B, UBR1, UBR2, UBTD2, UBTF, UGGT1, UNC45A, URI1, USP13, USP22, USP3, USP6NL, UTRN, UVRAG, VMP1, WASF2, WASHC5, WASL,
WDR43, WIPF1, WWOX, XPO1, XPO6, XRCC3, YAP1, YWHAB, YWHAE, YWHAZ, YY1, ZBTB4, ZDHHC20, ZER1, ZFAND3, ZFHX3, ZFP64, ZNF292, ZNF609, ZNF638, ZNF721, ZNFX1, ZNHIT1, ZSWIM6, ZSWIM7
